# GLRX3

Organism: Homo sapiens
Source: CM4AI KOLF21J CRISPRi Gene Perturbation Atlas, Harmonizome

Up-regulated genes (574):
CDK3, SLC22A31, CLIP3, ZNF653, IGSF22, BRAT1, ABCB9, SPDYE12, TPRN, FANCG, DZIP1L, FOXO3B, KRTDAP, BCKDHA, PLSCR4, YPEL2, GZF1, ORAI3, IPO13, STON2, BTG2, HSPA4L, PHLDA3, VPS26B, SOX11,
FBLN5, KAT8, ELAVL4, PARP12, GIMAP4, ZFTRAF1, BBC3, EEF1AKMT3, LMBRD2, RIMS3, KCTD1, EVI2A, LRRC75B, DUSP4, CYP7B1, RBM47, IGSF10, MYO1C, ADPRH, PPM1L, KLHL32, FZD9, PLCD3, RBBP7, GPSM1,
ATXN7L3B, OTULIN, AMIGO2, H4C4, LSM1, SNCB, ZNF7, GARS1, ARHGEF25, CDC42BPG, CFAP68, ZNF276, STOX1, MAP7D2, ATG10, ZNF667, BLVRB, ARPIN, F11, LIPT2, CD36, PHEX, ITPKB, PHYHIP, SNX12,
PITPNB, SLC16A13, GOLGA6L7, NAA60, GPSM3, CEBPD, DISP3, VPS9D1, ZHX1, AFAP1L2, EXOC2, ZNF571, CDKL2, GNAL, LCK, TINAGL1, PEG10, GPRIN1, RUBCNL, FAM114A2, IQCE, GSG1, ARRB1, EXOC3L1, CENPVL3,
PABIR3, TEKT3, CPTP, LMOD1, APOM, VPS13A, RBP2, ADAM15, ZC3HC1, GPR82, SHC1, RSPRY1, TFCP2, OSGEPL1, KIF13B, PDE6D, BEST1, FEM1A, NPHP1, SEPSECS, OR1B1, CDK16, ENTPD6, IFIT1, ABCA12,
AMOT, MYMX, IER2, CAV2, OR2A14, FAM217B, SIK1, CCNQ, FAM3A, NACAD, NECAB1, ERV3-1-ZNF117, GEMIN7, KCTD16, OXSR1, PLCXD3, CLTA, FAM110C, DDX59, APOBEC3B, TUFT1, TPD52L1, TMEM35A, AP5B1, MAPK13,
ADAT1, MORC4, ERFL, TIMELESS, ICAM3, CDO1, SPATA24, GPR179, ERBB4, NTMT1, ADCY6, KCTD7, BMP2, LRRC40, LPAR6, ALDH1A1, LRRC17, S100A10, WHAMM, F3, TRIM14, DEAF1, DLGAP3, PDRG1, RTBDN,
DCK, PEX39, H3C10, CAND2, FGF23, PLXDC1, ZBTB2, PTRH1, KCNE3, MYBPC1, FAM216B, AHNAK, EVC, NCAPH2, BLM, ZNF664, RABIF, H2BC13, RPS5, NOL6, SBDS, RPUSD1, FAM174B, ACBD5, BTNL2,
HTR2B, CEACAM1, MGAM, C6orf52, RRH, ACSM3, UBE2QL1, DUSP12, LENG1, RNF103, MEOX2, IFI27, CEP95, PABIR1, TGFB3, ARHGAP30, ATP1B2, ACVRL1, MTG1, C5orf15, TMEM232, NUS1, ASPG, CCDC7, ACHE,
FLRT1, JRKL, PKD1L3, P4HA2, C1orf210, PRRG3, MNT, SLC25A33, ISG15, MOB2, IL17RC, SPTSSA, HOMEZ, MAP3K15, ZNF709, ARL11, ALG14, ZNF837, WDSUB1, MAPRE3, TMEM192, AFG1L, ARRDC3, ASPHD1, DENND1C,
STK32B, GALNT16, TRPC5, ARHGEF4, KCNJ6, AUH, PRR7, SDC4, RAB33B, ZBTB40, EDA2R, SYNM, PSMB9, MMP17, C11orf98, SH2D4B, SLC30A3, PSMD5, ZNF583, ZNF234, CPEB2, HMGB1, SLC26A5, TRPC3, RP1,
DSP, AACS, CDK5RAP3, ZFHX3, CATSPERE, ADGRF3, KHDC4, UBXN11, HGSNAT, SPTBN4, C2CD2, SGK3, NRIP2, PRRG2, C13orf42, RGS7BP, GRM6, SINHCAF, ZNF780A, DMXL2, CATSPERB, HADH, DNASE2, NUDCD1, PRAM1,
CDR2L, SLIT2, EPHX2, GLT8D1, TRABD2B, KIF6, SBNO2, ZNF12, HELZ, WBP2NL, PKHD1L1, SCUBE1, RET, NTF3, TAF4B, SSC4D, RANBP3L, MCOLN2, PGGHG, FMNL2, SLC16A4, ASB8, IQSEC3, ADORA1, C16orf96,
ACBD4, ZBED8L, BACC1, C11orf65, ICA1, TOX2, KTI12, TMEM220, TNPO1, C1D, TET3, MMAA, PDE4C, ACAP3, DPM2, CP, DACT3, IRF2BP2, FHL3, TRMT1, RANGRF, CCDC163, TFF3, ABCC8, CFAP410,
NEDD1, DDB2, SCN11A, ERICH6B, AGMO, CFAP70, PIK3C2G, FBXO8, ESCO2, SLC13A4, IER3, ADAMTSL2, GABRE, KLHDC2, SCML1, SYCP1, CTSK, GAL3ST4, MOGS, XPR1, BIN1, CFAP126, TCF19, PCDHGB6, FAT2,
TMEM140, CHD3, ZNF473, ZMPSTE24, SEMA3C, FXYD1, MED12L, BCDIN3D, GJC3, ZNF497, NR4A1, VPS16, POMT1, SLC25A25, RARS2, CUL9, AIM2, CEP162, MAOA, AREL1, ZZZ3, FAM163B, PPCS, WIZ, CDKN1C,
CXXC1, MAP6, METTL24, RIN2, AGAP9, TOR1AIP2, BPNT1, TXNDC16, VPS11, ATG2B, PDP1, NEK10, FDXR, CATSPERG, KLHL15, POU5F1B, PLEKHF1, VSIG10L2, FITM1, SAMSN1, HTR4, NUDC, ZNF335, TBC1D10B, CMBL,
EBF3, SCN3A, SLC10A7, WFDC3, NDUFAF2, CD40, PPP1R13L, P2RY12, PABPC1L, VMA12, PACSIN2, PHKA2, IPO9, RAB15, CSPG5, PPP1R9A, CCDC50, ECM2, NEK8, TBC1D25, TMEM107, DDX56, MTMR8, PROS1, TRABD2A,
ATP23, SKIC2, SLC67A2, LMO4, ETS2, MYC, ACP6, GABRB2, TYW2, LRP2, KEL, EXOSC6, MAST3, CACNA1F, PMP22, PCDHGA6, PAQR3, STEAP4, IL6R, CDH7, PER1, RFNG, XYLT1, IMPDH2, CORO6,
TRIM46, SV2B, CNIH1, FUCA1, SMAP1, ADAM28, SULT1A1, OR6A2, ZNF570, ERCC4, PCDHA12, IRF6, SAXO2, KIAA0319, EBF1, RAD52, JAZF1, PLPPR4, STMN3, ENG, YJU2, MKX, NID2, ZNF669, ZNF599,
SLC9A1, NUDT19, STXBP5L, MOAP1, CATSPER4, CUL1, RNF123, ARFRP1, CCDC102A, TYW1, GNB1L, EPN2, MATN3, C1RL, KLC2, ZBTB3, TMEM143, TRIM3, CDC45, LMAN2L, TMCC3, ECEL1, KICS2, ATP6V0A1, SPRYD7,
SMIM31, RELL2, SEPTIN11, TRIM47, ACBD7, NKX1-2, TBC1D4, NGF, H1-2, CNGA4, BST2, KIAA2012, SNN, ZNF174, SLC2A14, YEATS2, PCSK7, TUBG2, NT5C2, SPIN2B, MICA, MXRA5, SH3BGR, TATDN2, SLC51A,
ZNF333, ZFYVE19, SUSD4, CLCC1, MPI, MEMO1, BAALC, SAPCD1, RPS11, ZNF770, KCNJ3, VAMP8, INHBE, RASIP1, DEUP1, EOLA2, ACP2, TRAF4, SPACA6, DEPDC4, TINF2, PLXNA4, GTF3C2, IL1A
